Organism: Homo sapiens
Source: Harmonizome dataset LINCS L1000 CMAP Signatures of Differentially Expressed Genes for Small Molecules
Set type: small molecule perturbation
Association: gene-small molecule associations by differential expression of gene following small molecule perturbation
Measurement: gene expression by L1000 assay

Increased expression (164):
HOOK2, MN1, DDR1, FBLN2, SERPINF1, VTCN1, SECISBP2L, PIR, RABAC1, ORAI3, JUN, NFIL3, SCRG1, SSPN, CRABP2, HPGD, CLU, ATP1A2, OSR2, STK38, AHNAK2, MAF, H1-2, POLD4, TRIM22,
HSPA2, TP53I3, COL18A1, GPNMB, ATF3, ANXA4, DBI, CRYAB, ADIRF, RHOQ, RBKS, ACTG2, SYNE2, PYCARD, SELENOP, ABHD4, COL14A1, MATN2, MYLK, KLHL24, SPON2, ACKR3, SLC1A1, DECR1, LAGE3,
FXYD3, NMRK1, SULT1A2, CPQ, RABGAP1L, RETREG1, CFD, MYL9, WFDC1, OBSL1, PGGHG, IRF9, PDCD4, ST6GAL1, H2BC5, SOX4, DHRS3, COL1A2, CBLB, CDKN1A, ATP1B1, DEPTOR, FEZ1, RBP1, MINDY1,
YPEL5, PLPP1, TAGLN, SPATA20, GSDMB, C1RL, MAGED2, PIK3R1, VCAN, KIZ, SLC67A1, IFI6, ABCB1, ADD3, 1060P11.3, CCN3, GOLGA8H, GSTA1, RGS1, OSBPL9, NSG1, PLP1, TTC39A, SLC6A8, LMBRD1,
VAV3, RARRES2, TXNIP, PDGFD, COL11A1, IFITM1, UCP2, DNAJB2, GPM6B, SCGB2A1, AQP1, GJA1, ABLIM1, NUPR1, TRDV3, MEF2C, KRT19, MVP, BEX1, COL21A1, ISG15, JUP, GSTA4, SULT1A1, DDX60,
CXCL12, ERBB2, BEX4, NFKBIA, PTN, SYNPO, DCN, CFB, C1R, NEFH, PTPRZ1, H2AC6, NDRG1, ASS1, TRIM2, CAPN1, SOX2, REEP1, MTSS1, MUC1, PROS1, NRCAM, EFNA1, GSN, TP53TG1,
SH3BGRL, TSPAN31, CTSA, C1S, HCFC1R1, PRUNE2, FCGBP, SELENBP1, ST6GALNAC2, TOX, LIMK2, BTG1, ANGPT1, SCGB1D2

Decreased expression (165):
ACOT7, ACTN1, ALDH1A3, AMD1, ANO1, ANP32E, ANXA3, APOBEC3B, AREG, ASF1B, ATAD2, AURKA, AURKB, BIRC5, BOP1, BRCA1, CA2, CCNA2, CCND1, CD24, CDC25A, CDC6, CDCA3, CDCA4, CDK1,
CEMIP2, CENPA, CENPE, CENPF, CENPN, CEP55, CIT, CKS1B, COL4A2, COL6A1, CXCL1, DBF4, DCBLD2, DEPDC1, DHRS2, DKK1, DTL, DUSP4, DUSP6, ECT2, EFHD2, EIF4E, EIF4EBP1, ENC1, ENO1,
EPHA2, EREG, ETV1, ETV4, ETV5, EXO1, FABP5, FBP1, FEN1, FN1, FOSL1, FOXM1, GAL, GDF15, GEM, GINS2, GPRC5A, GTSE1, GUCY1A1, HBEGF, HES1, HJURP, HMGA1, HMGA2, HMGB2,
HSPA8, HSPH1, ID1, IER3, IGFBP3, IGHM, IL13RA2, ITGB5, KIF14, KIF18B, KRT18, KRT7, LIF, LMNB2, MAD2L1, MCM10, MCM3, MCM4, MCM7, MGLL, MICAL2, MICB, MKI67, MTHFD2, MYBL1,
MYBL2, MYO10, NCAPG, NEIL3, NET1, NETO2, NOLC1, NOP56, NRGN, NT5E, ODC1, PAICS, PARP2, PBK, PFKP, PGC, PHLDA1, PHLDA2, PLAT, PLAUR, PLEK2, PLK1, PMAIP1, PNP, POLR1G,
POLR3K, PPAT, RACGAP1, RFC2, RFC3, RGS4, RRM2, RRS1, SFRP1, SHCBP1, SLC20A1, SLCO4A1, SMAGP, SMC4, SPRY2, SPRY4, SPTAN1, SRM, SRSF7, STC1, STX1A, TACC3, TCL1A, TGM2, TLR4,
TM4SF1, TMEM158, TMPO, TNFRSF12A, TOP2A, TPX2, TRIP13, UAP1, UBE2C, UBE2S, UCK2, UPP1, WSB2, YKT6, ZWINT

Gene set: BRD-K37687095_AZD-8330_A375_24_h_1.11_um
